Gene set: CPC006 HT29 6H-BRD-K45399554-10.0
Species: Homo sapiens
Database: Enrichr library LINCS L1000 Chem Pert
Set type: genes differentially expressed after treatment with a drug or compound
Resource: https://clue.io/

Up-regulated or higher (43):
- SMC1A (structural maintenance of chromosomes 1A)
- MNAT1 (MNAT1 component of CDK activating kinase)
- CDHR1 (cadherin related family member 1)
- ZNHIT3 (zinc finger HIT-type containing 3)
- ZPBP (zona pellucida binding protein)
- ADH5 (alcohol dehydrogenase 5 (class III), chi polypeptide)
- PLS1 (plastin 1)
- PRKAG2 (protein kinase AMP-activated non-catalytic subunit gamma 2)
- POLR1HASP (POLR1H antisense, pseudogene)
- NOTCH1 (notch receptor 1)
- ZNF79 (zinc finger protein 79)
- DNMT3L (DNA methyltransferase 3 like)
- ZP2 (zona pellucida glycoprotein 2)
- ZNF84 (zinc finger protein 84)
- AKR1C1 (aldo-keto reductase family 1 member C1)
- CRISP1 (cysteine rich secretory protein 1)
- GRIK1 (glutamate ionotropic receptor kainate type subunit 1)
- ZNRF4 (zinc and ring finger 4)
- ZNHIT2 (zinc finger HIT-type containing 2)
- ENSA (endosulfine alpha)
- ADCY9 (adenylate cyclase 9)
- EPN2 (epsin 2)
- ZNHIT1 (zinc finger HIT-type containing 1)
- CCDC144A (coiled-coil domain containing 144A)
- ZNF787 (zinc finger protein 787)
- MIA2 (MIA SH3 domain ER export factor 2)
- C5 (complement C5)
- ZNF839 (zinc finger protein 839)
- JUN (Jun proto-oncogene, AP-1 transcription factor subunit)
- CR2 (complement C3d receptor 2)
- ENTREP3 (endosomal transmembrane epsin interactor 3)
- ATP11B (ATPase phospholipid transporting 11B (putative))
- CLPX (caseinolytic mitochondrial matrix peptidase chaperone subunit X)
- ZSCAN12 (zinc finger and SCAN domain containing 12)
- ZYX (zyxin)
- ZRSR2 (zinc finger CCCH-type, RNA binding motif and serine/arginine rich 2)
- ZNF93 (zinc finger protein 93)
- ZZEF1 (zinc finger ZZ-type and EF-hand domain containing 1)
- CBLL1 (Cbl proto-oncogene like 1)
- NAXD (NAD(P)HX dehydratase)
- TRIM13 (tripartite motif containing 13)
- CCL25 (C-C motif chemokine ligand 25)
- ZSCAN16 (zinc finger and SCAN domain containing 16)

Down-regulated or lower (4):
PPP1CA, ARSD, MTCL1, ADCK2
